Organism: Homo sapiens
Source: Harmonizome dataset Tahoe Therapeutics Tahoe 100M Perturbation Atlas
Set type: drug perturbation
Association: gene-drug perturbation associations by differential expression of gene following drug perturbation
Measurement: gene expression by RNA-seq

Increased expression (100):
HELZ MEF2A UBR5 FAM13A AKAP12 NDRG1 NPEPPS KDM3A WDR45B NFAT5 CD46 LSAMP PDE8A G3BP1 SSBP2 QKI NUFIP2 CRABP2 SERPINE1 LRFN5 ERO1A TFG GNPDA1 MSMO1 ACSL3
MACF1 HILPDA WAC FNBP1 KPNB1 SIK3 RBPJ SOX9 NRIP1 HSPA5 COPA RPLP0 GOLGA4 DHX15 MAP4 USP3 FBXL17 MBNL1 MSI2 PHF20 RPL19 MGAT5 DMXL2 RIOK3 EIF2AK3
RPL6 MMAB BCAT1 AKT3 ARID1B MAML2 ESYT2 SMAD2 CDON LHFPL2 SLMAP NRG1 UBR4 NUP58 ATXN2 EXT1 BRWD1 DIP2B ADGRL2 LMO7 CORO1C RPL4 CCNL1 PNISR DYM
GPRC5A ZMYM2 RAI1 RAB6A HNRNPR SUN1 SEC23A SDCBP GNA13 XRCC5 WTAP PTPN12 RAPGEF6 GULP1 UBA2 PRKD1 USP25 RNF145 ARID4B SMG5 HSP90AB1 RPS23 SNX4 FDFT1 EIF4A3

Decreased expression (100):
DDX1, IGF2, FMN1, PTPRD, SYT1, GAPDH, PLAT, GBE1, BPTF, TLE4, VCL, RNF213, LUC7L3, ANTXR1, LPIN1, TRIO, RPL38, SMYD3, CHD9, EIF1, TPM1, TPST1, TMF1, B2M, ITPRID2,
CLTC, IFI16, RBMS3, STAT1, ACBD6, BCAS3, RPS2, ACTG1, HNRNPA2B1, PIBF1, VIM, NREP, PBX1, FERMT2, ANKRD17, MBNL2, N4BP2L2, ZSWIM6, TENT5A, ARID5B, SON, SLIT2, DST, AUTS2, TMTC2,
ASCC3, PARP14, MARCKS, CDH10, NFKBIZ, SOS1, SLC16A3, CCDC57, DDX17, RBM20, LGR5, HUWE1, ADGRB3, GREM2, ANKHD1, RPL23, ZBTB20, CANX, NCAM2, PCBP2, FHIT, PABPC1, IFI44L, EIF2AK2, ITGB1,
NPM1, MTUS1, MAGI2, POFUT4, IMMP2L, IRS1, COL4A5, PLSCR1, ARHGAP5, TAF15, GOLGB1, HNRNPU, RPTOR, PPP4R3B, PHF3, BCL2L13, UBE2E1, ATRNL1, USP8, FNDC3A, CA12, MBTD1, TIMP2, NKTR, FHL2

Set: Imiquimod (maleate)_CHP-212
Imiquimod (maleate) perturbation in CHP-212 cell line (Tahoe Therapeutics)
